# BRD-K68038686_-666_A375_6.0_h_10.0_um

Organism: Homo sapiens
Source: Harmonizome dataset LINCS L1000 CMAP Signatures of Differentially Expressed Genes for Small Molecules
Set type: small molecule perturbation
Association: gene-small molecule associations by differential expression of gene following small molecule perturbation
Measurement: gene expression by L1000 assay

Increased expression (27):
- 1060P11.3
- AZGP1 (alpha-2-glycoprotein 1, zinc-binding)
- CD40 (CD40 molecule)
- CD55 (CD55 molecule (Cromer blood group))
- CRELD2 (CRELD disulfide isomerase 2)
- DHRS3 (dehydrogenase/reductase 3)
- DIPK1A (divergent protein kinase domain 1A)
- GLRX (glutaredoxin)
- HERPUD1 (homocysteine inducible ER protein with ubiquitin like domain 1)
- HSPA1A (heat shock protein family A (Hsp70) member 1A)
- HSPA5 (heat shock protein family A (Hsp70) member 5)
- LOC100505650
- MAP7 (microtubule associated protein 7)
- MMP7 (matrix metallopeptidase 7)
- MPO (myeloperoxidase)
- MSMB (microseminoprotein beta)
- NNMT (nicotinamide N-methyltransferase)
- PDIA3 (protein disulfide isomerase family A member 3)
- PDZK1IP1 (PDZK1 interacting protein 1)
- PPIB (peptidylprolyl isomerase B)
- RARRES2 (retinoic acid receptor responder 2)
- S100P (S100 calcium binding protein P)
- SCGB2A2 (secretoglobin family 2A member 2)
- SDF2L1 (stromal cell derived factor 2 like 1)
- SERPINA3 (serpin family A member 3)
- SSR1 (signal sequence receptor subunit 1)
- XBP1 (X-box binding protein 1)

Decreased expression (5):
- EREG (epiregulin)
- HPGD (15-hydroxyprostaglandin dehydrogenase)
- NRIP1 (nuclear receptor interacting protein 1)
- SRPX (sushi repeat containing protein X-linked)
- TMEM164 (transmembrane protein 164)
